Clobetasol propionate_HS-578T
Homo sapiens, Harmonizome dataset Tahoe Therapeutics Tahoe 100M Perturbation Atlas

Clobetasol propionate perturbation in HS-578T cell line (Tahoe Therapeutics)

Set type: drug perturbation
Association: gene-drug perturbation associations by differential expression of gene following drug perturbation
Measurement: gene expression by RNA-seq

Increased expression (100):
COL6A3, MT2A, LDHA, HIPK2, FN1, LOX, ERRFI1, MT1X, FTH1, SLC7A2, STXBP5, EPS8, MAML2, PTPRG, MMAB, AKAP12, NAV2, ANKRD28, TOP1, TGFBI, MBNL1, LPP, PPM1L, PID1, MED13L,
RERE, CD109, ATP1A4, FOXO3, PACSIN2, SORBS2, GBE1, ESYT2, JAK1, MYO1B, CCN4, DPYD, SLC38A2, SH3RF3, SOD2, FKBP5, FGD4, JAK2, PTEN, IL1R1, UTRN, AHNAK, ATP1B3, ITGA5, ZFHX3,
ANGPTL4, ABLIM3, PRELID2, TGFBR3, SSBP2, HIP1, AKAP13, RPS6KA2, LTBP1, TBC1D8, DNER, F3, COL8A1, UBE2E2, BIRC3, ZMYND8, IL6ST, RALGAPA2, MBOAT2, IGF2BP2, DOCK5, TSC22D3, PDIA5, OXR1, CARMIL1,
COL7A1, GOLGB1, FAM13A, DCLK1, MGP, ASAP1, NNMT, RPL7, EFNA5, ANXA2, MTDH, MGST1, MACF1, BCL2L1, EIF4G1, RBMS1, CACNA1C, KLF9, TRAM2, TMEM164, PRICKLE2, AMPH, LDLRAD3, ABCA1, DCN

Decreased expression (100):
- IGFBP3 (insulin like growth factor binding protein 3)
- HSPA5 (heat shock protein family A (Hsp70) member 5)
- CD44 (CD44 molecule (IN blood group))
- CXCL8 (C-X-C motif chemokine ligand 8)
- EXT1 (exostosin glycosyltransferase 1)
- NDRG1 (N-myc downstream regulated 1)
- TRIO (trio Rho guanine nucleotide exchange factor)
- TIMP3 (TIMP metallopeptidase inhibitor 3)
- COL1A1 (collagen type I alpha 1 chain)
- GAPDH (glyceraldehyde-3-phosphate dehydrogenase)
- LOXL2 (lysyl oxidase like 2)
- ATP13A3 (ATPase 13A3)
- ITGA2 (integrin subunit alpha 2)
- TM4SF1 (transmembrane 4 L six family member 1)
- NKAIN3 (sodium/potassium transporting ATPase interacting 3)
- PDE10A (phosphodiesterase 10A)
- VIM (vimentin)
- IER3 (immediate early response 3)
- INHBA (inhibin subunit beta A)
- STC1 (stanniocalcin 1)
- PLOD2 (procollagen-lysine,2-oxoglutarate 5-dioxygenase 2)
- DCBLD2 (discoidin, CUB and LCCL domain containing 2)
- SMAD3 (SMAD family member 3)
- CADM1 (cell adhesion molecule 1)
- PARP14 (poly(ADP-ribose) polymerase family member 14)
- COL1A2 (collagen type I alpha 2 chain)
- ASPH (aspartate beta-hydroxylase)
- MARCKS (myristoylated alanine rich protein kinase C substrate)
- YWHAZ (tyrosine 3-monooxygenase/tryptophan 5-monooxygenase activation protein zeta)
- HYCC1 (hyccin PI4KA lipid kinase complex subunit 1)
- PAPPA (pappalysin 1)
- SLC5A3 (solute carrier family 5 member 3)
- ANTXR2 (ANTXR cell adhesion molecule 2)
- KLF7 (KLF transcription factor 7)
- SPOCK1 (SPARC (osteonectin), cwcv and kazal like domains proteoglycan 1)
- FBN1 (fibrillin 1)
- CDH13 (cadherin 13)
- STAT1 (signal transducer and activator of transcription 1)
- ECE1 (endothelin converting enzyme 1)
- PSD3 (pleckstrin and Sec7 domain containing 3)
- NALF1 (NALCN channel auxiliary factor 1)
- SERPINE2 (serpin family E member 2)
- DPYSL3 (dihydropyrimidinase like 3)
- TPM4 (tropomyosin 4)
- TMEM158 (transmembrane protein 158)
- JARID2 (jumonji and AT-rich interaction domain containing 2)
- ICAM1 (intercellular adhesion molecule 1)
- TNFRSF10B (TNF receptor superfamily member 10b)
- SLC4A7 (solute carrier family 4 member 7)
- SEMA5A (semaphorin 5A)
- RIGI (RNA sensor RIG-I)
- CLIC4 (CLIC family member 4)
- MTSS1 (MTSS I-BAR domain containing 1)
- NR3C1 (nuclear receptor subfamily 3 group C member 1)
- KCNMA1 (potassium calcium-activated channel subfamily M alpha 1)
- WWTR1 (WW domain containing transcription regulator 1)
- IL6 (interleukin 6)
- KIAA1217 (KIAA1217)
- MAP1B (microtubule associated protein 1B)
- RICTOR (RPTOR independent companion of MTOR complex 2)
- PDE4D (phosphodiesterase 4D)
- PLAUR (plasminogen activator, urokinase receptor)
- RIPK2 (receptor interacting serine/threonine kinase 2)
- PTMA (prothymosin alpha)
- HLA-B (major histocompatibility complex, class I, B)
- ARHGAP29 (Rho GTPase activating protein 29)
- HAS2 (hyaluronan synthase 2)
- MRPS6 (mitochondrial ribosomal protein S6)
- BHLHE40 (basic helix-loop-helix family member e40)
- MYO10 (myosin X)
- FAT1 (FAT atypical cadherin 1)
- FAM20C (FAM20C golgi associated secretory pathway kinase)
- RASA2 (RAS p21 protein activator 2)
- SHB (SH2 domain containing adaptor protein B)
- SYNJ2 (synaptojanin 2)
- RRBP1 (ribosome binding protein 1)
- EDIL3 (EGF like and discoidin domains 3)
- ADAM12 (ADAM metallopeptidase domain 12)
- MX2 (MX dynamin like GTPase 2)
- KDM7A (lysine demethylase 7A)
- SAMD9 (sterile alpha motif domain containing 9)
- ACTN4 (actinin alpha 4)
- VEGFC (vascular endothelial growth factor C)
- DLG1 (discs large MAGUK scaffold protein 1)
- PTGS2 (prostaglandin-endoperoxide synthase 2)
- CALM1 (calmodulin 1)
- NAV1 (neuron navigator 1)
- LOC112694756 (uncharaterized LOC112694756)
- FRMD4A (FERM domain containing 4A)
- VCAN (versican)
- SMYD3 (SET and MYND domain containing 3)
- LHFPL2 (LHFPL tetraspan subfamily member 2)
- CAVIN1 (caveolae associated protein 1)
- ELL2 (elongation factor for RNA polymerase II 2)
- RFX8 (regulatory factor X8)
- SERPINE1 (serpin family E member 1)
- MYO9B (myosin IXB)
- ITGB1 (integrin subunit beta 1)
- PJA2 (praja ring finger ubiquitin ligase 2)
- CLMP (CXADR like cell adhesion molecule)
